BRD-K08417745_SID 26681509_VCAP_24.0_h_88.8_um
Homo sapiens, Harmonizome dataset LINCS L1000 CMAP Signatures of Differentially Expressed Genes for Small Molecules

Set type: small molecule perturbation
Association: gene-small molecule associations by differential expression of gene following small molecule perturbation
Measurement: gene expression by L1000 assay

Increased expression (30):
1060P11.3, ALDH1A2, APOA1, APOD, CAV1, COLEC12, DPYSL3, EGFL6, FEZ1, FHL1, FN1, GAS1, HMGCS1, IGFBP3, INSIG1, KRT15, KYNU, LDLR, MME, MSMO1, PLPP3, PTGDS, QPCT, ROBO1, SCNN1A,
SERPINA1, SERPINA3, SQLE, SRPX, TGFBI

Decreased expression (22):
HSPD1 BDH1 MTA1 GINS2 PCCB CDC45 NAA15 ZWINT HAT1 RFC2 CDKN2A HPRT1 PRKAR2B RPA3 THBS1 LIG1 CDC25A CHEK2 LAPTM4B IGKC UAP1 BRCA1
